BRD-K42918627_GSK-2126458_MCF7_3_h_0.37_um
Homo sapiens, Harmonizome dataset LINCS L1000 CMAP Signatures of Differentially Expressed Genes for Small Molecules

Set type: small molecule perturbation
Association: gene-small molecule associations by differential expression of gene following small molecule perturbation
Measurement: gene expression by L1000 assay

Increased expression (46):
- TNFSF10 (TNF superfamily member 10)
- PSD3 (pleckstrin and Sec7 domain containing 3)
- NRIP1 (nuclear receptor interacting protein 1)
- CCNG2 (cyclin G2)
- MT1E (metallothionein 1E)
- SLC1A4 (solute carrier family 1 member 4)
- SLC38A1 (solute carrier family 38 member 1)
- HMOX1 (heme oxygenase 1)
- ENPP2 (ectonucleotide pyrophosphatase/phosphodiesterase 2)
- 1060P11.3
- KLHL24 (kelch like family member 24)
- MT1F (metallothionein 1F)
- MT1X (metallothionein 1X)
- PMAIP1 (phorbol-12-myristate-13-acetate-induced protein 1)
- FGFR2 (fibroblast growth factor receptor 2)
- CDKN1B (cyclin dependent kinase inhibitor 1B)
- MT1M (metallothionein 1M)
- RASGRP1 (RAS guanyl releasing protein 1)
- CA12 (carbonic anhydrase 12)
- MT1H (metallothionein 1H)
- MT2A (metallothionein 2A)
- PTGIS (prostaglandin I2 synthase)
- TSC22D3 (TSC22 domain family member 3)
- LEPROT (leptin receptor overlapping transcript)
- FOS (Fos proto-oncogene, AP-1 transcription factor subunit)
- VNN1 (vanin 1)
- GSTM2 (glutathione S-transferase mu 2)
- CDC42 (cell division cycle 42)
- GTPBP8 (GTP binding protein 8)
- MFAP2 (microfibril associated protein 2)
- MT1HL1 (metallothionein 1H like 1)
- TBC1D9 (TBC1 domain family member 9)
- ISG15 (ISG15 ubiquitin like modifier)
- TXNIP (thioredoxin interacting protein)
- IFITM3 (interferon induced transmembrane protein 3)
- SERPINA3 (serpin family A member 3)
- H2AC6 (H2A clustered histone 6)
- IFITM2 (interferon induced transmembrane protein 2)
- SOX4 (SRY-box transcription factor 4)
- HBP1 (HMG-box transcription factor 1)
- HES1 (hes family bHLH transcription factor 1)
- MT1G (metallothionein 1G)
- TXN (thioredoxin)
- CHST15 (carbohydrate sulfotransferase 15)
- GSTM3 (glutathione S-transferase mu 3)
- GSTM1 (glutathione S-transferase mu 1)

Decreased expression (35):
TSPAN8, MAT2A, AGR2, IGLJ3, PODXL, SPP1, STC1, IGKV4-1, TENT5A, CCND2, HSPA1A, GREM1, MXRA7, LHFPL6, LDLR, LGR5, S100A8, NPEPL1, SRF, RRS1, TLCD3A, ACTA2, JMJD6, CEBPA, TSPAN13,
TOX3, CCND1, ISL1, SORBS2, CDC25A, IGKV1-5, FABP4, JCHAIN, IGL, STUB1
